Celecoxib_SW 900
Homo sapiens, Harmonizome dataset Tahoe Therapeutics Tahoe 100M Perturbation Atlas

Celecoxib perturbation in SW 900 cell line (Tahoe Therapeutics)

Set type: drug perturbation
Association: gene-drug perturbation associations by differential expression of gene following drug perturbation
Measurement: gene expression by RNA-seq

Increased expression (100):
HSP90B1, NRG1, GAPDH, HSPA5, ZSWIM6, ASPH, HMGA2, CXCL8, TMSB10, KCNMA1, SLC5A3, LIMCH1, VIM, ATP2B1, ENO1, HSP90AA1, MT2A, PLOD2, ABL2, TXNIP, HLA-B, GBE1, FOS, PTMA, GRB10,
S100A10, ENO2, NDRG1, SQSTM1, PDIA4, AHNAK, PHLDA1, RPLP1, LMNA, RPS19, ABLIM1, FTH1, FAM13A, MGAT5, EMP1, EFNA5, RASAL2, CD55, IER3, HIVEP2, DUSP6, PALLD, MRPS6, VCL, PLIN2,
FOSB, SEMA4A, RFX2, RAI14, INTS6, ERRFI1, RPS8, RABGEF1, KCNQ5, RPL37A, TPT1, RPL35A, CTBP2, PLCB1, IMMP2L, AEBP2, IFI6, ACTG1, ATF6, EXT1, EZR, SLC35F3, PDLIM5, HILPDA, CANX,
SYT1, ATF3, TMED9, SH3KBP1, CNIH3, SIRT1, TPI1, AGPAT4, NT5E, PAG1, RPS27, FTL, PITPNC1, ARIH1, LOC102724023, GNAS, H1-0, TMSB4X, RPL12, RPS29, CALR, B2M, CRIM1, DNAJA1, CLIP2

Decreased expression (100):
- NAMPT (nicotinamide phosphoribosyltransferase)
- HIF1A (hypoxia inducible factor 1 subunit alpha)
- CENPF (centromere protein F)
- PRRC2C (proline rich coiled-coil 2C)
- PTGS2 (prostaglandin-endoperoxide synthase 2)
- RBPJ (recombination signal binding protein for immunoglobulin kappa J region)
- ITGA2 (integrin subunit alpha 2)
- SPTBN1 (spectrin beta, non-erythrocytic 1)
- TMEM156 (transmembrane protein 156)
- EPS8 (EGFR pathway substrate 8, signaling adaptor)
- GPCPD1 (glycerophosphocholine phosphodiesterase 1)
- MAP4K4 (mitogen-activated protein kinase kinase kinase kinase 4)
- SMOX (spermine oxidase)
- NPM1 (nucleophosmin 1)
- KMT2E (lysine methyltransferase 2E (inactive))
- OSMR (oncostatin M receptor)
- FNBP1 (formin binding protein 1)
- NEK7 (NIMA related kinase 7)
- RBM39 (RNA binding motif protein 39)
- AHR (aryl hydrocarbon receptor)
- UBR5 (ubiquitin protein ligase E3 component n-recognin 5)
- ASPM (assembly factor for spindle microtubules)
- TMEM165 (transmembrane protein 165)
- B4GALT5 (beta-1,4-galactosyltransferase 5)
- CTNNB1 (catenin beta 1)
- ETNK1 (ethanolamine kinase 1)
- NUP58 (nucleoporin 58)
- PTPN12 (protein tyrosine phosphatase non-receptor type 12)
- ERBIN (erbb2 interacting protein)
- OGA (O-GlcNAcase)
- ANKRD11 (ankyrin repeat domain 11)
- NUCKS1 (nuclear casein kinase and cyclin dependent kinase substrate 1)
- VEGFA (vascular endothelial growth factor A)
- CLTC (clathrin heavy chain)
- ABCA1 (ATP binding cassette subfamily A member 1)
- KLHL5 (kelch like family member 5)
- RICTOR (RPTOR independent companion of MTOR complex 2)
- UBE2K (ubiquitin conjugating enzyme E2 K)
- ANLN (anillin, actin binding protein)
- ZMYM2 (zinc finger MYM-type containing 2)
- FNDC3B (fibronectin type III domain containing 3B)
- NRP1 (neuropilin 1)
- PCBP2 (poly(rC) binding protein 2)
- TM9SF3 (transmembrane 9 superfamily member 3)
- DHX15 (DEAH-box helicase 15)
- ZNF292 (zinc finger protein 292)
- TPR (translocated promoter region, nuclear basket protein)
- MYH9 (myosin heavy chain 9)
- TXNRD1 (thioredoxin reductase 1)
- FAM168B (family with sequence similarity 168 member B)
- ITGB1 (integrin subunit beta 1)
- LUC7L3 (LUC7 like 3 pre-mRNA splicing factor)
- HNRNPU (heterogeneous nuclear ribonucleoprotein U)
- RPS2 (ribosomal protein S2)
- WAC (WW domain containing adaptor with coiled-coil)
- RNF145 (ring finger protein 145)
- CAB39 (calcium binding protein 39)
- PTBP3 (polypyrimidine tract binding protein 3)
- FBXL5 (F-box and leucine rich repeat protein 5)
- MNAT1 (MNAT1 component of CDK activating kinase)
- MAP3K9 (mitogen-activated protein kinase kinase kinase 9)
- GOLGA4 (golgin A4)
- HUWE1 (HECT, UBA and WWE domain containing E3 ubiquitin protein ligase 1)
- PUM2 (pumilio RNA binding family member 2)
- UGCG (UDP-glucose ceramide glucosyltransferase)
- SREK1 (splicing regulatory glutamic acid and lysine rich protein 1)
- MIS18BP1 (MIS18 binding protein 1)
- XPO1 (exportin 1)
- PPP2R5E (protein phosphatase 2 regulatory subunit B'epsilon)
- TFG (trafficking from ER to golgi regulator)
- PABPC1 (poly(A) binding protein cytoplasmic 1)
- RTN4 (reticulon 4)
- NCKAP1 (NCK associated protein 1)
- MATR3 (matrin 3)
- VAPA (VAMP associated protein A)
- TOP2A (DNA topoisomerase II alpha)
- KIF5B (kinesin family member 5B)
- TNPO3 (transportin 3)
- UBXN4 (UBX domain protein 4)
- CCNL1 (cyclin L1)
- SRPK2 (SRSF protein kinase 2)
- RUNX2 (RUNX family transcription factor 2)
- ACTR3 (actin related protein 3)
- UBA6 (ubiquitin like modifier activating enzyme 6)
- GATAD2B (GATA zinc finger domain containing 2B)
- YME1L1 (YME1 like 1 ATPase)
- TENT2 (terminal nucleotidyltransferase 2)
- PSMD14 (proteasome 26S subunit, non-ATPase 14)
- ZMYND8 (zinc finger MYND-type containing 8)
- JMJD1C (jumonji domain containing 1C)
- ACADVL (acyl-CoA dehydrogenase very long chain)
- PIP5K1A (phosphatidylinositol-4-phosphate 5-kinase type 1 alpha)
- KTN1 (kinectin 1)
- SPAG9 (sperm associated antigen 9)
- TBL1XR1 (TBL1X/Y related 1)
- SPRED1 (sprouty related EVH1 domain containing 1)
- ZFAND3 (zinc finger AN1-type containing 3)
- HELZ (helicase with zinc finger)
- MAP3K2 (mitogen-activated protein kinase kinase kinase 2)
- MARK3 (microtubule affinity regulating kinase 3)
